A549 TUCIDINOSTAT 1ΜM 72H
Homo sapiens, Enrichr library Sciplex Drug Perturbation Signatures 2025

Set type: genes differentially expressed after treatment with a drug or compound
Resource: https://jaspar.elixir.no/

Up-regulated or higher (500):
STRN3, DDX1, GRK5, CPT1A, MBTD1, ABHD2, TMEM230, TBCK, RNF10, SCFD1, NFX1, HSPA5, ATXN2, MARCHF7, ERICH1, KIAA1958, G3BP1, RAB27B, CAMKMT, PDE1C, BTBD9, TANK, NEDD9, RNF149, DNAAF9,
SFTPA2, SRSF10, MORF4L2, WDR72, MYADM, SNAP25, RBM20, AKT3, MRPS18B, MAST4, CEACAM6, HIBADH, IARS1, DIAPH2, MYO1D, TANC2, BICC1, ATE1, FHIT, TMEM65, VEGFC, PPARGC1A, CAMK1D, PAFAH1B1, SH3PXD2B,
GPC6, UBTD2, PM20D1, NCOA6, SSR1, VWA8, MINDY2, PCNP, DENND4A, NR4A1, EP400, SLC12A2, PRICKLE2, DUSP16, ANK3, OS9, RAP1GAP2, GCNT3, OSBPL9, TOM1L1, ERN1, SEZ6L2, PTP4A1, TSC22D1, RNF115,
NFAT5, GAB2, LRCH1, GFPT1, SENP5, PTBP3, TBC1D8, LGR4, TMEM165, SLC27A2, BBS9, PABPC1, SMIM14, FGF13, MGA, IGFBP3, PLEKHA8, SMAP1, CYCS, SMARCA1, ANKRD16, MAGI2, LIMCH1, FAM120B, UTY,
NDUFAF5, ARHGEF12, TRAPPC9, BMP6, PCED1B, TMC5, ARHGEF28, ZMYND8, MAP7, CREBBP, MFSD6, CRK, SLC20A2, MYO9A, MSI2, HOMER2, PSMD12, AKAP12, CSNK2A2, IFRD1, PKN1, GDA, SH3RF1, PTPN12, ATOSA,
FBXL20, CYP24A1, CNTNAP3, NLN, TAF15, MYCBP2, SLC36A4, EPS8, CADM2, TNS4, P4HA1, GCC2, GNAQ, NTMT1, MTUS1, NEK9, PSD3, RPS6KA3, RPS16, RABGAP1, SYTL2, CBFA2T2, ARID5B, ACYP2, GALNT15,
UPF3B, EXOC6B, DDX60L, PRAG1, PTPRM, YAP1, MIA2, FGA, NINL, RMND1, YTHDF3, CYP20A1, MUC5AC, RAB3B, AGAP1, FGD6, HUWE1, RBM39, BCAS1, MCTP1, TXNDC15, SSR3, KLHL23, ARNT2, PLD3,
KIF13B, SAMD4A, TMTC2, PIAS1, MACROD2, PUM2, NEBL, MICAL2, PRKCSH, IGF2BP2, HDAC9, HSD17B4, MEF2A, CLINT1, DHX57, BMPR1B, AAGAB, GLG1, USP34, SMOX, HNRNPC, AFF4, ZFAND3, SRPK1, AGR2,
FRMD5, ZNF207, EEF2, MARCKS, PRKCE, CACNA1D, SLC35F3, LUC7L, LDLRAD4, RPL35A, IER3, CLASRP, MECP2, PDE8A, SSBP1, SOX6, NRG4, GALNTL6, AKAP13, LTBP1, RC3H2, FAM53C, CNOT4, UNC13B, PLCB1,
ZSWIM6, LIMA1, RNF145, RAI14, STAM2, DYM, PAPSS2, SVEP1, PLEKHH2, CCDC125, ZC3H14, MTM1, PRKCA, EWSR1, ANXA4, SEC24D, PLEKHA5, TBL1XR1, FN1, MON2, BABAM2, PDLIM5, USP9X, FAM107B, SDCCAG8,
TNFSF15, IRAK2, SLC38A10, ERC2, RASEF, LUZP1, PON2, DOCK9, JADE1, PTGR1, ARHGAP12, TNPO1, RFX2, ATG12, HNRNPD, ITCH, KYNU, SMURF1, NRG1, SEC23A, PDSS2, CREB1, SEMA3C, EHBP1, SLC23A1,
CPM, DNAJC22, BIRC6, GOSR1, ITGB5, SLC22A3, TTC28, RBM33, FAM174B, TOGARAM1, FNDC3A, CCNL1, MAGED1, GPRIN3, PARD3B, PTPN2, STAG2, UBAP1, CA12, MPZL1, PTGS2, GOLM2, NDUFS4, FAM117B, CABIN1,
RHPN2, SMYD3, EFNA5, THOC2, TPD52, FOXO1, HEXD, SIK3, HDAC7, MUC5B, RHOBTB1, ZBTB20, HM13, AOPEP, PPP2CB, MPG, DENR, PKD1L2, LGSN, UBP1, SIL1, EBF1, PLEKHA1, LPGAT1, PSME4,
FGL1, CFLAR, WIPI1, FOCAD, CP, NRAS, EML4, FCGBP, CAMSAP2, CSNK1D, PLAUR, FAU, CREB3L2, BAIAP2L1, ARHGAP24, ARIH1, PRSS3, TENM3, SCMH1, HDGFL3, SPRED1, GALK2, CHD9, RORA, KIAA1671,
RPL13A, KIFC3, PAPPA, YIPF6, MBD5, AGFG1, LMBR1, LRBA, LSM14A, TUG1, NRIP1, WIPF1, MPV17, TBC1D32, DDHD1, LYRM4, IMMP2L, HKDC1, TBC1D15, RPS15A, ATP2A2, ATP6V0A1, SLC44A1, LRMDA, CYB5B,
RNF19A, FGB, MRTFB, OSBPL10, PIP5K1A, ARHGAP26, PDIA3, BMERB1, PDE4D, ENAH, SERINC5, CEMIP2, FILIP1, CSAD, COL5A2, PMEPA1, METTL25, RALGAPA2, ABLIM1, PRPF3, GPCPD1, AKIRIN1, ANKRD28, BTG1, RIN2,
SOX4, SUMO2, CDR2, ASCC3, AMBRA1, TGFBR2, USP3, IGF2BP3, ZNF248, ABTB2, DENND4C, USP9Y, APP, REEP3, N4BP2L2, FNDC3B, GATAD2B, PLA2G4A, PCNX4, TTLL3, TTC3, PGK1, RALGPS2, FMNL3, DOCK5,
NETO2, ENSA, UACA, CSTPP1, ARFGEF2, SYNE2, TC2N, SHLD1, PTPN3, TCF7L2, APTX, PUM1, GNB5, GMDS, DSCAM, CD99L2, CRIM1, ADNP, REST, ST6GAL1, RAB5A, MANBA, COX19, FOXP1, TFPI,
MYO1E, UBE2H, ZNF609, TLR6, SEC31A, ERBB3, RPGR, SUCO, ITGB4, OPTN, MAML3, CXADR, TTC19, SECISBP2, ZFAND6, FMNL2, PTPN13, VMP1, LINGO2, TRIM33, KCMF1, ABHD3, TM4SF20, ZZZ3, DOCK4,
CTPS2, MTA3, C1D, TP63, CHGB, OSMR, NFIA, PCBP2, G2E3, SBNO1, ETFA, MRTFA, STT3B, CD44, PLOD2, NBEA, TMEM156, SCN9A, KCNT2, GRAMD1A, DGKD, SUFU, TSPAN14, DIP2B, PAIP2

Down-regulated or lower (499):
ABCC2, ABTB3, ACACA, ACSL3, ACTG1, ACTN4, ACTR2, ADCY9, ADGRG6, AGPAT5, AHCYL2, AHI1, AHNAK, AHNAK2, AK1, AKAP1, AKR1B1, AKR1B10, AKR1C3, ALDH1A1, ALDH3A1, ANAPC11, ANKRD30A, ANP32B, ANXA2,
AP2S1, AP3B1, AREG, ARHGAP21, ARL15, ASAP1, ASH1L, ASPM, ATAD2, ATG7, ATP13A3, ATP1B1, ATP2B1, ATRAID, ATRN, B4GALT1, B4GALT5, BASP1, BAZ1B, BCAP31, BLM, BLTP2, BNIP2, BOD1L1, BRCA1,
BRI3BP, BRIP1, CACNA2D1, CALM1, CAPNS1, CARS1, CBX5, CCDC57, CCND1, CCND3, CCT3, CD151, CD46, CDC27, CDK17, CEBPZOS, CELF1, CENPF, CENPP, CEP128, CERS6, CHFR, CKAP5, CLASP2, CLEC16A,
CLIP2, CLSTN1, CLTC, CMC1, CMIP, CMSS1, CMTM4, CMTM8, CNOT2, CNTN1, COG7, COMMD10, COP1, COX8A, CPLX2, CRADD, CRTAP, CST3, CTNNA1, CTSD, CUL3, CYTH1, DDX10, DDX46, DEK,
DENND5B, DGKG, DHDDS, DIAPH1, DIS3L, DIS3L2, DLG5, DNAAF5, DNAJC5, DOCK1, DOCK10, DSPP, DYNC1H1, E2F3, ECT2, EDF1, EEF2K, EIF3A, EIF3I, EIF4B, EIF4G2, EIF5B, ELP4, EMC10, EMSY,
ENO1, EPB41L1, EPHX1, EPRS1, EPS15, ERC1, EREG, ERGIC1, EXT2, EYA4, FADS2, FAF1, FAF2, FAM193A, FAM222B, FANCI, FANCM, FARP1, FBXL17, FBXL2, FBXO11, FBXO17, FCHSD2, FLNA, FLNB,
FNBP4, FOSL1, FOXK1, FOXK2, FRAS1, FRS2, FTH1, FTL, FTSJ3, GALNT10, GAPDH, GATAD2A, GCLC, GCLM, GCNT2, GDI2, GEN1, GJD3, GNAS, GNB1, GNPDA1, GPATCH8, GRB2, GSK3B, GULP1,
HDAC4, HECTD4, HECW1, HMGB1, HMMR, HNRNPA3, HNRNPH1, HSP90AA1, HSP90AB1, HSPD1, ICE2, IDE, IGF2R, IQGAP1, ITFG1, JUP, KANSL1, KCTD20, KDELR1, KDELR2, KDM3B, KHDRBS1, KIAA0319L, KIF18B, KLF10,
KMT2A, KMT2C, KNOP1, KNTC1, KPNA4, KPNA6, KPNB1, KRT18, KRT7, KRT8, KRT81, KSR1, KTN1, LAMC1, LARP4, LARS1, LDLR, LIMD1, LIMS1, LOC112694756, LPP, LRIF1, LRIG1, LRP10, LRP5,
LRPPRC, LRRFIP1, LRSAM1, MACROH2A1, MAP2K1, MAP2K2, MAP2K4, MAP2K5, MAP3K14, MAP4, MAPKAP1, MDM2, MED13, MED13L, MEGF9, METTL2B, MFGE8, MGLL, MIS18BP1, MKI67, MLLT10, MPRIP, MTCL2, MTFR1, MTHFD1L,
MUSK, MYH9, MYL6, MYO10, MYOF, MZT2A, MZT2B, NAA20, NAMPT, NARS1, NBEAL1, NCEH1, NCKAP5, NEDD4, NF1, NFATC2IP, NFE2L2, NHSL1, NOP2, NPEPPS, NQO1, NR3C1, NRCAM, NRP1, NSMCE2,
NT5C2, NTRK3, NUAK2, NUCKS1, NUP54, NUP88, OGT, OLA1, OPA3, PA2G4, PACSIN2, PARD3, PDE10A, PDE4B, PDIA6, PEAK1, PHACTR2, PHACTR4, PHB1, PHC3, PHGDH, PHIP, PHTF2, PIGU, PIR,
PITPNM2, PKM, PKN2, PLEC, PLEKHA6, PLIN3, PLPP1, POLA1, POLE, POLR1A, POLR2L, POTEF, PPM1G, PPP1R12A, PPP1R9A, PPP2R5E, PPP6R3, PRC1, PRDX1, PRKDC, PROC, PRPF40B, PRR11, PRR14L, PRRC2B,
PRRC2C, PSEN1, PSMA4, PSMC4, PSMD8, PSMF1, PSPH, PTAR1, PTBP1, PTBP2, PTGES3, PTMS, RAB10, RABL6, RAD18, RAD51B, RANBP17, RAP1B, RBBP4, RBFOX2, RBFOX3, RBM15, RBM3, RBM47, RBMS1,
RC3H1, RCOR3, RESF1, RHOA, RHOT1, RILPL1, RIOK3, RNASE3, RNF213, RNF216, RNF38, RNF41, RNGTT, ROBO1, RPH3AL, RPL18, RPL27A, RPL7A, RPLP1, RPLP2, RPS17, RPS4X, RPS5, RRBP1, RSL24D1,
RTF2, RTN3, RTN4, RUNDC1, S100A10, S100A4, S100A6, SARS2, SCFD2, SEPTIN6, SEPTIN9, SERPINA2, SERPINE1, SET, SETD3, SGCD, SGO2, SH2D4A, SH3KBP1, SHANK2, SIN3A, SIPA1L3, SKA2, SLC1A5, SLC45A4,
SLC7A5, SLC9A2, SLCO3A1, SLMAP, SLTM, SMC4, SMG6, SNX14, SNX29, SOCS6, SPECC1, SPIDR, SPPL2A, SPTBN1, SQSTM1, SRBD1, SRRM2, SSH1, SSH2, SSRP1, ST3GAL3, STAT3, STAU1, STIP1, STK38,
STX8, SUCLG2, SYAP1, SYNJ2, TACC3, TALDO1, TAOK1, TBC1D14, TBC1D4, TCEA1, TCF12, TCF20, TEAD1, TFCP2, THSD4, THSD7A, TJP1, TKT, TM7SF3, TM9SF3, TMCC1, TMEM97, TNFRSF10A, TNFRSF1A, TNPO2,
TNRC6A, TNS3, TOMM70, TOP2A, TPI1, TPR, TPX2, TRAM1, TRIP12, TRIP4, TRPM7, TTC23, TTLL10, TUBA1B, TUBB, TUBB4B, TUBB6, TUBGCP2, TUT4, TXN2, TXNRD1, UBA52, UBE2O, UBE3C, UBE4B,
UBL4A, UBQLN1, UBR3, UBR4, UCK2, UGDH, USP15, VCL, VGLL4, VPS53, VRK1, VTI1A, WDR62, WDR89, WRN, WSB1, WWOX, WWTR1, XPO1, XRCC5, YJU2B, YWHAB, ZFC3H1, ZNF407
